EGLN3
Homo sapiens, Harmonizome dataset LINCS L1000 CMAP CRISPR Knockout Consensus Signatures

egl-9 family hypoxia-inducible factor 3.  (NCBI Entrez Gene Database, 112399)

Link: https://ncbi.nlm.nih.gov/gene/112399
Set type: gene perturbation
Association: gene-gene associations by differential expression of gene A following perturbation of gene B
Measurement: gene expression by L1000 assay

Increased expression (249):
SERPINA1, S100A7, FGFR3, S100P, MAGEA3, RAB25, S100A9, AQP3, RGCC, KRT13, LCN2, S100A8, TACSTD2, CA2, SERPINA5, SPRR3, PHLDA1, SH3YL1, AFP, CAMK2N1, CXADR, PAH, VSNL1, AHSG, RNF128,
STEAP1, PITX1, CSTA, LYZ, CXCL10, NELL2, CDH1, GRB7, ASS1, APOA2, DHRS2, NPTX2, MAGEA12, ALB, F5, HOXC6, COL9A3, APOH, FGG, CNPY3, CRABP2, S100A12, FGFR2, ATOX1, SLC25A6,
H1-10, KLK10, PDZK1IP1, MUC16, COL15A1, GTPBP8, PWP1, KYNU, KRT6B, PI3, EHBP1, S100A14, NHS, KRT23, ARNT2, SPINT1, FN1, CA9, ACAA1, COXFA4L2, NHERF1, POLR1D, RHCG, TRIM29, KRT5,
SPR, KRT15, SLC25A46, MPZL2, TESK1, TCEA1, CPNE1, SERPINA3, MAST4, SLC6A14, DDR2, FKBP4, KRT81, FXYD3, SPON2, SPRR1B, PSMD10, HTRA1, PSMF1, SERPINB3, DIO1, APOB, DHRS7, KLK6, CLDN10,
IVNS1ABP, SIGIRR, ANXA9, MAL, CLDN7, SHTN1, KRT16, LEF1, MMP11, SERINC5, SERPINA6, CLDN1, VTN, CLDND1, MNDA, ADGRG2, NUSAP1, PGF, CCNB1IP1, DYNLT3, SPRR1A, LGALS2, PSCA, BLNK, GABRP,
CALML5, TBC1D31, FCN1, EVI2A, DNAJC12, TMT1A, ZMYM2, KLK8, DUSP9, MAGEA1, ITGB4, GCH1, UMOD, TFAP2C, CCP110, CRYL1, LRRC15, RIN3, CEMIP, CDK18, SLC31A2, ASGR1, MAT2B, ADM, GLUL,
BIRC2, AKR1A1, ALDH5A1, SORD, REEP5, SIGMAR1, HAPLN1, BCL2L1, HIGD2A, RGS10, KRT17, DAXX, SEPTIN10, TFRC, ADGRG6, ORC1, NDRG1, SLC7A7, BGN, PRKCQ, MUC5B, DEFB1, CD40, SERPINB2, PCK2,
DPYS, WFDC1, EPCAM, KRT6A, SNCAIP, CD99, PEG3, ST14, MME, ST18, HAGH, LAPTM4A, XPO7, EFNA1, SERPINB1, RHOB, RFNG, CALML3, IPO7, CLEC11A, PPIB, AHCY, CYP4F3, SLC12A1, GRHPR,
FERMT1, RADX, EIF4A2, H2AC25, SDC1, TMEM176B, HSP90B1, GSTA1, IL1RN, ALDH3B2, PAK2, PRSS12, PLS3, MELK, TMPRSS4, KIF20A, SLC4A1, ACOX2, BID, BHMT, DDIT4, ATF3, YPEL5, IGBP1, TPBG,
PPBP, MOCOS, G3BP1, GPR87, NFE2, ENOPH1, DNAJC6, TGFA, TMEM45A, SNX10, CASP4, SLC1A5, OGDHL, RNF130, MORC4, COL1A2, CXCL9, APOM, H1-2, FGB, SELENBP1, ATP11B, MEST, WNT5A

Decreased expression (250):
TXNDC9, ABCA8, TFPI2, AKAP12, GNG11, CYP1B1, ADH1B, TSPYL5, TIMP1, MEF2C, FHL1, SFRP4, MYH11, HSPA1A, CPM, AKR1B1, CHRDL1, IL1R1, PTGIS, PDGFD, NOVA1, ADAMTS1, ELAPOR1, SCGB2A2, GATA6,
CELF2, PLA2G2A, CRYAB, SYNM, PDLIM3, ANOS1, MT1M, IGF1, PDLIM5, PTP4A3, DCLK1, EFNB2, CXCL14, MT1E, CIAPIN1, SMYD3, MFAP5, FOXO1, ADGRL2, NOTCH2NLA, LYVE1, LIF, TSPAN7, SLC26A2, APOD,
NFIB, MLLT11, TLR4, TNNC1, RNASE1, SPTBN1, CNN3, SLC20A1, TGFBR3, SETBP1, SEMA6A, LCP1, UCHL1, GLS, ABCA1, AQP1, CMAHP, FUCA1, GOLGA8A, IL33, CDH17, CILP, HSPB8, CD320, RUFY3,
NCALD, ATP1A2, EIF5B, LAMA2, AMIGO2, RTN2, ADGRF5, EMP3, GPX3, HSPA14, MAGED1, NCAM1, NOTCH2, ABCB1, PNMA2, ADRA2A, DPP8, CYP2B6, CD163, NPY, CCN2, KIF1A, TFF3, FERMT2, PRSS3,
SPAG16, DIXDC1, BIN1, CDC20, STARD7, PLTP, TOR1A, XPNPEP1, BTG2, SLC26A3, PLA1A, NUP107, BAG2, CEACAM6, SLN, C7, TPD52, SRI, FUT8, ANK2, RBM15, TRIO, C1orf21, HEY1, COLEC12,
SERPING1, SALL2, GEM, COL4A1, YTHDF1, TLE4, CRABP1, NBL1, IGFBP5, SOAT1, SORBS1, MDM2, NNMT, HEATR1, PCDH9, EGR3, MYBPC1, DESI1, RERE, THBS4, SNRNP70, ISG15, CCL18, C8orf33, OXTR,
GULP1, ID4, PLIN1, PLN, ADAMTS3, BCHE, DHDDS, ZBTB18, CARMIL1, ZFPM2, CLEC3B, GPD1L, VIM, SEMA5A, FAM3C, CASP10, ZEB1, ERBB2, ITGA7, MLPH, ADIPOQ, ARHGEF7, ENDOD1, FABP4, CHP2,
ENTREP1, SPON1, TFPI, SEC16A, ENO3, INPP4A, IFI27, HS3ST2, DUSP5, MPPED2, WDR37, UBR7, GPA33, HMG20A, ARID4B, ZSCAN18, PPP2R5E, LY86, TAGLN, PPP1R13B, HERC5, LUZP1, CTSG, ADGRA3, AQP4,
LOC283683, ADO, FAM30A, GNA11, FRZB, PPP1R14D, AOC3, GSPT2, OLFM4, SIDT2, GAREM1, TCF4, TRRAP, NRCAM, GALNT10, TACC1, TNPO1, ATP2B4, VRK1, SLIT2, QSOX1, FOXF1, GOLM1, TMEM131, HAVCR1,
SCD5, ZCCHC24, CCNB1, EIF1AY, CDH6, LGALS1, LUM, CKM, OLFML2A, SLC46A3, IL13RA2, LONP2, SEMA3C, ITGBL1, NSG1, CEACAM5, NFATC3, CFD, MEG3, TTN, NELL1, HAT1, FAM168B, DES, CFH
